# CHD3

Organism: Homo sapiens
Source: CM4AI KOLF21J CRISPRi Gene Perturbation Atlas, Harmonizome

Up-regulated genes (254):
SH2D7, NUPR1, ZFP92, CSTPP1, RGSL1, HGD, SMIM22, TSLP, GAGE10, OAS2, C1QL3, ITGA8, LRTM1, BRD8, ALX4, VWA7, RABIF, CYP4A22, GART, C1QL2, SLC52A1, SCTR, RNF32, RPL3L, TTR,
MPL, COX7B2, TMPRSS11E, TMEM52, CFHR3, CCDC63, TTLL13, CD274, AMDHD1, CER1, SH2D4B, CLEC18B, MAP1LC3C, DAND5, YPEL4, CLNK, CEACAM20, CRHR1, OARD1, EOLA1, H2BW1, TMEM86B, CDH26, FGF23, PPP2R3A,
CNDP1, FMO2, TLR2, MUC6, ZNF804B, SUSD2, FUT3, CIB4, LHX6, ZNF510, HHEX, GPR149, CALML6, SLC6A18, TMPRSS2, ITGAM, PIGZ, ABCA8, SAMM50, PRSS36, CAPN15, PCNA, CFAP299, PROKR2, TAPBPL,
PSKH2, ZMAT4, PIWIL3, PCDHGA2, PHF24, HSPB9, CXCL2, DNAI2, SMIM38, KLHL35, CSTL1, MCHR1, SLC16A9, MUC13, TMEM179, GABRR1, CDK12, SPEGNB, PIK3R6, GLI4, BATF, METTL25, POU3F2, PRSS54, KHDC3L,
LOC124906892, GPR55, ABHD3, ARL14EPL, GJD3, FGF9, DYTN, CELF3, CLRN2, UROC1, ITGB3, CYP2D6, SPMAP2L, KLRF1, MINDY4B, H3C3, RGS21, CCDC190, PCDHAC1, DHCR7, PHOSPHO1, TUBA3D, GPRC6A, CIROZ, TNFRSF6B,
IFITM3, CIP2A, PNLDC1, COLEC11, NR2C1, P2RY8, SLC22A6, NPHP3, GOLGA8K, EMILIN2, MYO16, FEM1B, ZMYND10, NECTIN4, EPCIP, GALNT9, ENTPD3, CAPNS1, ACE2, GK3, C11orf91, UBA7, ZNF208, ANKRD53, AIFM2,
TAMALIN, BARX2, PROZ, ZNF260, ADH6, EHF, OPRL1, CSF1R, TAS2R19, SULT2B1, FAM222B, ADAM29, ACTL8, ACVRL1, ACP3, PCDHB10, NHLRC4, KAT14, ZNF319, C5orf46, FAM228A, GPD1, IL26, PCP4L1, ZNF676,
TLR4, CEP68, TACO1, GUCY2C, NPIPA3, C8orf74, S100B, OXGR1, NIM1K, POTEF, EFCAB9, CLDN9, LANCL3, KCNA7, SPIN2B, HUS1B, MNX1, SHOX2, CPED1, DPCD, FAM3D, RTF2, NTMT2, PRB2, EP400,
C20orf204, MYL2, TMC2, ASAH2, LRRC8E, OR52A5, NIBAN3, DNAH10, GDF6, ABCA4, ANXA13, MYL1, KLK4, ABRA, NOP53, ADGRG1, BTG1, NWD2, CYP4Z1, TMEM208, XAF1, RASAL3, PSMA8, PCDHGA1, ERICH6,
C1GALT1C1L, DNAAF1, MUCL3, KCNE2, DHRS13, NUTM2A, PGM5, ANKRD34A, ZNF492, GIPR, GPR52, RAB6D, LITAFD, SPINK14, C1orf232, EIF4G3, OR52E5, CSNK2A3, DNAH8, HPGD, SYNGR4, PRR16, ATP13A4, GJD2, RS1,
LTK, SGMS2, UGT2B17, SCPPPQ1
